GFI1B KO MOUSE GSE20655 CREEDSID GENE 3013 UP
Mus musculus (genes given as human orthologs), ChEA3 benchmark signatures

Content: genes that go up after a single transcription factor is knocked out, knocked down or overexpressed (GEO study)

Genes (242):
RAB2B, STX3, PRG2, F2RL2, TREML1, RGS10, ANXA6, DHRS3, PDE5A, TJP1, NREP, FYN, AMY1A, DGKE, RENBP, GSTM2, NPR2, PPIF, SNORD73A, SNORD34, GP5, STK39, AMELX, SNORD35B, SNORD61,
PBX1, SNORD49A, ALOX12, KCNRG, PGGT1B, PDE10A, MFSD11, KIF1B, NDRG1, PNPLA8, P2RX7, XIST, PLXNC1, BBS2, MIR302C, CLEC9A, PHACTR1, EID3, RAD9B, SLC14A1, MIR302B, VWF, AK1, ITGB3, NEB,
LGALS1, PRKCA, CSF2RBP1, NUDT11, MED12L, VCL, SNORA2B, RASGRP3, CDK12, NR2F6, SAXO6, UBE2E2, CLEC1B, MIR20A, TNIP3, FKBP1B, KLF8, CLCA1, FYB1, WDR5B, CLCA2, MID2, NAALADL2, SFXN4, RFTN1,
RNF217, SAMD5, CALML4, OSM, TAF4B, NOL4L, NKG7, RNF115, QTRT2, CLEC1A, SPATS1, SLC9A9, ATP2A3, SLC35D3, CD3G, NBAS, GRTP1, GCSAM, PPBP, PON3, ART4, BMP2K, ARHGEF3, SPATA22, SYNE2,
CSTF3, CDKL5, AP3M2, KHDRBS3, NBEAL1, APOE, ACHE, ICA1, FLNB, GRAP2, SERPINE2, ITGA2B, MTSS2, SNORD33, PTBP2, MAP3K20, IRAG1, SLC35E3, TMEM243, TIMP3, NUPR1, LSMEM1, DENND5B, CAP2, CAVIN2,
STK38L, MIR302D, MIR24-1, ZC3H12C, RAB27B, MAOA, PSD3, MFSD2B, VSIG2, TRPC6, KCNJ5, SLC36A4, AFF4, ANKRD29, ARFIP1, GUCY1B1, CIART, METTL2A, MINDY1, DCTN4, ADCY6, MIR370, GALNT6, MYO6, TMEM215,
MIR32, PTN, SNORA23, ZYG11B, SNORD15A, C1GALT1, CACNA1E, EHD3, MICAL2, SGK1, GATA2, MYOM1, SEPTIN11, MYO5C, POC1B, NIBAN1, CC2D2A, GPR87, HACD3, ABHD2, TMEM184C, CD46, ARL10, P2RY1, NRGN,
TNIK, LIX1L, TNFSF4, UFSP1, LYPLA2, ROBO3, CEP55, GDA, DSP, RAI2, GSPT2, RALGAPA2, MYH9, NF1, F2R, PITPNC1, CCRL2, PGR, LTBP1, LRRC8B, IL36G, NPFF, PF4, CCBE1, ST8SIA6,
NCKAP1, PPIL6, GAS2L3, HAVCR2, AIRN, GUCY1A1, CDK6, NPAS2, MFGE8, NCOA3, SRGAP3, PFKFB2, REEP2, PLEK, MKNK1, CD9, ZFP37, TPK1, NEXN, APC, PLD1, CUEDC1, RARB, GFI1B, HIVEP2,
IGKC, HDAC9, PLAGL1, KCTD1, DOCK1, TMX4, CPLANE2, CTTN, CHL1, PEX1, CD180, RHOJ, ZFPM1, NUCB2, GNB4, GBP4, PSMA8
